AB-25-XU75_0.1uM
Homo sapiens, Harmonizome dataset NIBR DRUG-seq U2OS MoA Box Gene Expression Profiles

Dose=0.1uM, 5-(dimethylamino)-N-(3,4-dimethyl-5-isoxazolyl)-1-naphthalenesulfonamide, Endothelin ETA Receptor Antagonists;EDNRA antagonist targeting EDNRA (Novartis, 122272)

Link: https://pubchem.ncbi.nlm.nih.gov/compound/122272
Set type: drug perturbation
Association: gene-drug perturbation associations by differential expression of gene following drug perturbation
Measurement: gene expression by RNA-seq

Increased expression (35):
RPLP2, RBM3, RPL18A, RPL31, NME1, PPDPF, TNNI3, THOC6, COX8A, SPCS1, VMP1, BLVRB, CRYAB, CDC20, C19orf33, DEGS1, CCNI, ELOB, LSM7, HSPB1, RPS28, NDUFA11, MRPL23, HDAC5, RPL35A,
RSL1D1, CXCL8, RPLP1, POLA2, RRP7A, RPL18, MYL6, RPS29, MYL2, S100A9

Decreased expression (34):
TMEM50B DNAJC5 RPN1 TAFA5 NPIPB5 C8orf88 DHRS2 TUSC3 SLC19A1 SEC14L2 NME1-NME2 NDC1 AQR ESRRA MBOAT2 MED30 GNB5 GNB1 NME2 NMU MTFR2 KIAA1191 PANK4 WBP11 RNPS1
PACS1 MAFA ADAT1 DHX38 SLC39A13 MAGEB2 MGAT5B COTL1 ING4
